Gene list: CRCGN009_HEPG2_24H:P02
Species: Homo sapiens
Database: Harmonizome dataset Carcinogenome Chemical Perturbation Carcinogenicity Signatures
Description: sorbic-acid 19.9 um perturbation at 24 h in HEPG2 (Carcinogenome)
Set type: small molecule perturbation
Association: gene-small molecule perturbation associations by differential expression of gene following small molecule perturbation
Measurement: gene expression by L1000 assay

Increased expression (40):
- MAP7 (microtubule associated protein 7)
- RPL39L (ribosomal protein L39 like)
- CHMP6 (charged multivesicular body protein 6)
- P4HTM (prolyl 4-hydroxylase, transmembrane)
- CCNF (cyclin F)
- NUDT9 (nudix hydrolase 9)
- CIAO3 (cytosolic iron-sulfur assembly component 3)
- PLS1 (plastin 1)
- HERC6 (HECT and RLD domain containing E3 ubiquitin protein ligase family member 6)
- SRC (SRC proto-oncogene, non-receptor tyrosine kinase)
- DYRK3 (dual specificity tyrosine phosphorylation regulated kinase 3)
- CORO1A (coronin 1A)
- ST3GAL5 (ST3 beta-galactoside alpha-2,3-sialyltransferase 5)
- E2F2 (E2F transcription factor 2)
- NUP133 (nucleoporin 133)
- GSTZ1 (glutathione S-transferase zeta 1)
- BTK (Bruton tyrosine kinase)
- INPP4B (inositol polyphosphate-4-phosphatase type II B)
- SHB (SH2 domain containing adaptor protein B)
- PPARG (peroxisome proliferator activated receptor gamma)
- MEST (mesoderm specific transcript)
- NT5DC2 (5'-nucleotidase domain containing 2)
- TIMM22 (translocase of inner mitochondrial membrane 22)
- NCF4 (neutrophil cytosolic factor 4)
- CXCL2 (C-X-C motif chemokine ligand 2)
- TPSAB1 (tryptase alpha/beta 1)
- NME3 (NME/NM23 nucleoside diphosphate kinase 3)
- TRAPPC3 (trafficking protein particle complex subunit 3)
- COG2 (component of oligomeric golgi complex 2)
- EZH2 (enhancer of zeste 2 polycomb repressive complex 2 subunit)
- PPIC (peptidylprolyl isomerase C)
- MAPKAPK5 (MAPK activated protein kinase 5)
- CYCS (cytochrome c, somatic)
- GATA2 (GATA binding protein 2)
- SOCS2 (suppressor of cytokine signaling 2)
- HS1BP3 (HCLS1 binding protein 3)
- CPA4 (carboxypeptidase A4)
- GPS1 (G protein pathway suppressor 1)
- CKAP5 (cytoskeleton associated protein 5)
- GADD45G (growth arrest and DNA damage inducible gamma)

Decreased expression (43):
TLR4 GNAS CNDP2 TOMM34 NGRN TNFRSF21 PRPF4 IARS2 ZW10 KDM3A EGF ADI1 LDHD CASP7 PCCB MAP4K4 ABL1 PECR PCNA PEG10 LSM6 DDIT4 ST6GALNAC2 CDKN1B SQOR
HYOU1 DCK MYL9 FGFR4 RALA CAB39 MAPK13 KIFBP DYNLT3 HSPA12A UCP2 CD320 EDEM1 HSPA4 LRRC41 FAM234B CRYZ THAP11
